Organism: Homo sapiens
Source: Harmonizome dataset LINCS L1000 CMAP Signatures of Differentially Expressed Genes for Small Molecules
Set type: small molecule perturbation
Association: gene-small molecule associations by differential expression of gene following small molecule perturbation
Measurement: gene expression by L1000 assay

Increased expression (43):
AMDHD2, MSX1, PCSK1N, GDF15, CRIP2, AKAP12, DDIT4, PMP22, RIPOR2, MBNL2, TFAP2C, STOM, HPGD, FOXO4, FGF13, RIPK4, NRN1, RTN2, MAF, FADS1, NDRG1, ISG15, TXNIP, ZNF274, ZNF589,
TCN1, BEX3, MX2, CX3CR1, APOD, UCP2, STC1, LOC100505650, DHRS7, RNF128, TFPI2, TM9SF3, ZMYM2, CXCL5, TIMM9, MAN1A1, FN1, VDAC1

Decreased expression (39):
1060P11.3, ADI1, ASS1, CA12, CCNB1, COL15A1, COL3A1, CSRP2, CTSS, CXCL13, CXCL8, FBLN1, FERMT1, G0S2, GLUL, GNAI1, HLA-DQA1, HOPX, HOXA5, IGFBP5, KRT13, LIMCH1, LMO2, MECOM, MMP12,
NEK2, NFE2L2, NUPR1, PIP5K1B, POSTN, PTGER4, RARRES1, RCAN2, S100A7, SCNN1A, SPARCL1, TCERG1, TMEM176A, TMEM176B

Set: BRD-K82928847_rocilinostat_MCF7_24_h_3.33_um
